BRD-A19500257_geldanamycin_HCC515_24_h_3.33_um
Homo sapiens, Harmonizome dataset LINCS L1000 CMAP Signatures of Differentially Expressed Genes for Small Molecules

Set type: small molecule perturbation
Association: gene-small molecule associations by differential expression of gene following small molecule perturbation
Measurement: gene expression by L1000 assay

Increased expression (148):
- 1060P11.3
- ABCC5 (ATP binding cassette subfamily C member 5)
- ABHD4 (abhydrolase domain containing 4, N-acyl phospholipase B)
- AFF1 (ALF transcription elongation factor 1)
- AGR2 (anterior gradient 2, protein disulphide isomerase family member)
- AHSA1 (activator of HSP90 ATPase activity 1)
- AKR1C1 (aldo-keto reductase family 1 member C1)
- AKR1C2 (aldo-keto reductase family 1 member C2)
- ARL1 (ARF like GTPase 1)
- ARL6IP1 (ARL6 interacting reticulophagy regulator 1)
- ARMCX6 (armadillo repeat containing X-linked 6)
- ASPN (asporin)
- ATP6V1G1 (ATPase H+ transporting V1 subunit G1)
- AVPI1 (arginine vasopressin induced 1)
- BAG3 (BAG cochaperone 3)
- BEX1 (brain expressed X-linked 1)
- BPIFA1 (BPI fold containing family A member 1)
- CARMIL1 (capping protein regulator and myosin 1 linker 1)
- CCDC28A (coiled-coil domain containing 28A)
- CCNG2 (cyclin G2)
- CD163 (CD163 molecule)
- CDK19 (cyclin dependent kinase 19)
- CHPT1 (choline phosphotransferase 1)
- CITED2 (Cbp/p300 interacting transactivator with ED-rich tail 2)
- COL11A1 (collagen type XI alpha 1 chain)
- COL15A1 (collagen type XV alpha 1 chain)
- COL5A2 (collagen type V alpha 2 chain)
- CRELD2 (CRELD disulfide isomerase 2)
- CRYAB (crystallin alpha B)
- CST4 (cystatin S)
- DDX17 (DEAD-box helicase 17)
- DLK1 (delta like non-canonical Notch ligand 1)
- DNAJA1 (DnaJ heat shock protein family (Hsp40) member A1)
- DNAJB1 (DnaJ heat shock protein family (Hsp40) member B1)
- DNAJB9 (DnaJ heat shock protein family (Hsp40) member B9)
- DNAJC15 (DnaJ heat shock protein family (Hsp40) member C15)
- EGFL6 (EGF like domain multiple 6)
- EIF2S3 (eukaryotic translation initiation factor 2 subunit gamma)
- EIF4B (eukaryotic translation initiation factor 4B)
- ELF1 (E74 like ETS transcription factor 1)
- ELF5 (E74 like ETS transcription factor 5)
- EPHX1 (epoxide hydrolase 1)
- ERMP1 (endoplasmic reticulum metallopeptidase 1)
- FAM13B (family with sequence similarity 13 member B)
- FN1 (fibronectin 1)
- FXR1 (FMR1 autosomal homolog 1)
- GADD45B (growth arrest and DNA damage inducible beta)
- GEM (GTP binding protein overexpressed in skeletal muscle)
- GLUL (glutamate-ammonia ligase)
- GPC3 (glypican 3)
- GPM6B (glycoprotein M6B)
- GPX2 (glutathione peroxidase 2)
- GPX3 (glutathione peroxidase 3)
- GREB1 (growth regulating estrogen receptor binding 1)
- GUCY1A1 (guanylate cyclase 1 soluble subunit alpha 1)
- H2AC6 (H2A clustered histone 6)
- H2BC5 (H2B clustered histone 5)
- HEY1 (hes related family bHLH transcription factor with YRPW motif 1)
- HMGCS1 (3-hydroxy-3-methylglutaryl-CoA synthase 1)
- HMOX1 (heme oxygenase 1)
- HS2ST1 (heparan sulfate 2-O-sulfotransferase 1)
- HSP90B1 (heat shock protein 90 beta family member 1)
- HSPA1A (heat shock protein family A (Hsp70) member 1A)
- HSPA6 (heat shock protein family A (Hsp70) member 6)
- HSPA8 (heat shock protein family A (Hsp70) member 8)
- HSPD1 (heat shock protein family D (Hsp60) member 1)
- HSPH1 (heat shock protein family H (Hsp110) member 1)
- HYOU1 (hypoxia up-regulated 1)
- IFI6 (interferon alpha inducible protein 6)
- IGHMBP2 (immunoglobulin mu DNA binding protein 2)
- IGKV1-5 (immunoglobulin kappa variable 1-5)
- IRX5 (iroquois homeobox 5)
- ISG15 (ISG15 ubiquitin like modifier)
- KLHL24 (kelch like family member 24)
- KRT13 (keratin 13)
- KRT14 (keratin 14)
- KRT19 (keratin 19)
- LAMP2 (lysosome associated membrane protein 2)
- LCN2 (lipocalin 2)
- MAGED1 (MAGE family member D1)
- MAGED2 (MAGE family member D2)
- MAOA (monoamine oxidase A)
- MERTK (MER proto-oncogene, tyrosine kinase)
- MGP (matrix Gla protein)
- MLLT11 (MLLT11 transcription factor 7 cofactor)
- MSMB (microseminoprotein beta)
- MYL9 (myosin light chain 9)
- NAV2 (neuron navigator 2)
- NAXD (NAD(P)HX dehydratase)
- NEU1 (neuraminidase 1)
- NR1H2 (nuclear receptor subfamily 1 group H member 2)
- NUDT9 (nudix hydrolase 9)
- NUPR1 (nuclear protein 1, transcriptional regulator)
- ODC1 (ornithine decarboxylase 1)
- OFD1 (OFD1 centriole and centriolar satellite protein)
- P4HA2 (prolyl 4-hydroxylase subunit alpha 2)
- PCDH9 (protocadherin 9)
- PCGF1 (polycomb group ring finger 1)
- PDIA3 (protein disulfide isomerase family A member 3)
- PER1 (period circadian regulator 1)
- PIK3R3 (phosphoinositide-3-kinase regulatory subunit 3)
- PIP (prolactin induced protein)
- POSTN (periostin)
- POU2AF1 (POU class 2 homeobox associating factor 1)
- PPIB (peptidylprolyl isomerase B)
- PRKCZ (protein kinase C zeta)
- PROM1 (prominin 1)
- PRSS23 (serine protease 23)
- QPRT (quinolinate phosphoribosyltransferase)
- RALGDS (ral guanine nucleotide dissociation stimulator)
- RCN1 (reticulocalbin 1)
- RGS2 (regulator of G protein signaling 2)
- RGS5 (regulator of G protein signaling 5)
- ROBO1 (roundabout guidance receptor 1)
- S100P (S100 calcium binding protein P)
- SARAF (store-operated calcium entry associated regulatory factor)
- SAT1 (spermidine/spermine N1-acetyltransferase 1)
- SC5D (sterol-C5-desaturase)
- SEC31A (SEC31 homolog A, COPII component)
- SELENOP (selenoprotein P)
- SERPINA3 (serpin family A member 3)
- SERPINH1 (serpin family H member 1)
- SGK1 (serum/glucocorticoid regulated kinase 1)
- SLC11A2 (solute carrier family 11 member 2)
- SLC39A14 (solute carrier family 39 member 14)
- SLC39A6 (solute carrier family 39 member 6)
- SLC6A14 (solute carrier family 6 member 14)
- SLC7A7 (solute carrier family 7 member 7)
- SPP1 (secreted phosphoprotein 1)
- SPR (sepiapterin reductase)
- SPRR3 (small proline rich protein 3)
- SQLE (squalene epoxidase)
- SSBP2 (single stranded DNA binding protein 2)
- ST13 (ST13 Hsp70 interacting protein)
- STK26 (serine/threonine kinase 26)
- SULF1 (sulfatase 1)
- THBS4 (thrombospondin 4)
- TIMP3 (TIMP metallopeptidase inhibitor 3)
- TMEM45A (transmembrane protein 45A)
- TSPAN4 (tetraspanin 4)
- TSPYL5 (TSPY like 5)
- TXNDC15 (thioredoxin domain containing 15)
- UCP2 (uncoupling protein 2)
- UGDH (UDP-glucose 6-dehydrogenase)
- VAV3 (vav guanine nucleotide exchange factor 3)
- VDAC1 (voltage dependent anion channel 1)
- XBP1 (X-box binding protein 1)
- XIST (X inactive specific transcript)

Decreased expression (183):
CDC45, HNRNPAB, TMSB15A, LIG1, PLAU, TGFBI, RNASEH2A, PNMA2, CDKN1A, DHFR, MCAM, IL13RA2, GATA2, PTGDS, TNC, RRM1, CCNE2, GINS1, CD44, MYC, INAVA, TUBA4A, BTG3, FOSL1, SFRP1,
BHLHE40, CCL2, PCK1, STEAP3, PRSS3, NT5DC2, DUSP7, ASF1B, CKLF, OSBPL10, TLE1, L1CAM, RPS6KA1, ID1, FAR2, RFC2, TFDP1, PMEPA1, UNG, NASP, SOX9, EPHA2, SERPINE2, CDCA4, CENPU,
MSH2, MCM7, ID2, PAQR4, ID3, TMEM109, CDC25A, MCM3, JUN, USP1, MCM5, MYBL2, ARL4C, ITGA6, PTGS1, IGFBP5, PCSK1, IGFBP2, DTL, F2RL1, CARHSP1, UBR7, MCM2, PCNA, ELOVL6,
POLE2, NID1, CCNF, DNAJC9, TLCD3A, FEN1, CDT1, ETS2, KRT1, CARD10, CXCL14, DPYSL2, RRM2, RPS4Y1, LMNB1, FXYD5, STX1A, PHLDA2, WEE1, HLA-DPB1, HAT1, ASRGL1, MCUB, DPYD, MCM4,
RFC4, SUV39H1, POLE, CPOX, MMD, WT1, HOPX, IL1R1, HELLS, FGFR3, IER2, TK1, GINS2, DEGS1, CDC6, MCM10, SCGB1D2, WNT5A, ALDH1A3, IER3, EIF5A, HLA-DQB1, TCFL5, RFTN1, CDC20,
RMI1, EZH2, SCGB2A1, CDK2, CD47, DDX3Y, SFN, DUSP6, PDGFRA, ABCA8, SMAD1, LIF, C3, EIF1AY, KDM5D, DUSP4, SATB2, PRKD3, RAP1GAP, H4C3, MPZL2, MAN1C1, VRK1, HLA-DPA1, LRRC17,
ELK3, DNMT1, MAPK9, CTPS1, MELK, PRKCA, IGFBP3, ZCCHC24, MCM6, IL17RB, CAPN2, ADCY1, PUS7, KLF4, AMIGO2, PLAT, PSPH, TRIB2, EPHB2, SPON1, BRCA1, PXMP2, EMX2, CALML5, AKAP12,
TYMS, SNAI2, CHAF1A, PRIM1, NT5E, IFI16, GNG12, KCTD12
